Set: Massive Reshaping Lamina Oncogene GSE75643 1
Species: Homo sapiens
Database: Enrichr library RNAseq Automatic GEO Signatures Human
Study: GSE75643
Set type: genes differentially expressed between conditions of a GEO RNA-seq study

Up-regulated or higher (250):
A2M, ABCA7, ABCA9, ABCC6P1, ABI3BP, ACKR4, ACTN3, ADAMTS15, ADAMTS8, ADGRA2, ADH1B, AKR1C3, AMZ2P1, ANK2, ANKRD33B, APCDD1, ARHGAP28, ARHGAP6, ARHGEF3, ARHGEF37, ASAP3, ASPN, BACH2, BBC3, BBS1,
BCL2L11, BTG2, BTN3A3, C14orf132, C19orf38, C1QTNF7, C4A, CA11, CACNA1G, CASTOR3P, CAVIN2, CBX7, CCNG2, CDKN2B, CERS4, CILP, CLCA2, CLIC2, CLU, COL14A1, COL21A1, COL8A2, COL9A3, COLEC12, COLQ,
CRACD, CTSF, CTSO, CYBRD1, DACT3, DENND2A, DENND6B, DEPP1, DTX4, EFHC1, EGR2, ENOX1, EPAS1, FAIM2, FAM13C, FAXDC2, FBLN1, FBXO32, FHL1, FMO2, FRZB, FXYD1, GAB1, GALNT16, GAS1,
GASK1B, GBP2, GDF5, GJA3, GLIS2, GPNMB, GPR153, GPR20, GS1-259H13.13, GTF2IP1, GTF2IP4, GUCY1A1, GUCY1B1, GXYLT2, HBP1, HGF, HSD17B11, IFIT1, IFIT2, IGDCC4, IGFBP2, IL16, IL17D, IL17RD, IL34,
IQCN, ISLR, ITGA11, ITPKB, KIF26B, KLHL24, KLHL41, LHFPL2, LITAF, LRRN1, LRRN4CL, LTBP3, LTBP4, MAF, MAN1A1, MAN1C1, MANSC1, MAP2K6, MAPK10, MBP, MDGA1, MGP, MME, MN1, MOXD1,
MTURN, MXI1, N4BP2L1, NPTXR, NYNRIN, OGN, OLFML2A, OMG, OPRL1, OSR2, PALM, PBX1, PBXIP1, PCDH18, PCDHB10, PCDHB14, PCDHGA10, PCDHGB2, PCDHGB6, PCMTD1, PCMTD2, PDCD4, PDE5A, PDGFD, PDGFRB,
PDGFRL, PDZD4, PIEZO2, PIK3C2B, PIK3IP1, PKDCC, PLAAT4, PLAC1, PLEKHA4, PLEKHA6, PLEKHF1, PLIN4, PLP1, PLPP3, PLSCR4, PLTP, PLXDC2, PLXNC1, PMP22, PNMA8A, PNRC1, PODN, PPL, PPP1R3C, PRDM11,
PRELP, PROS1, PRSS12, PTCHD4, QPRT, RAMP1, RASL12, RBM43, RGCC, RGMA, RGS2, RIMS3, RPSAP44, S1PR2, SCN7A, SECTM1, SEMA3D, SERPINA3, SERPINF1, SERPING1, SESN1, SESN3, SETBP1, SGIP1, SGPP2,
SHC2, SIX1, SLC1A7, SLC2A12, SLC40A1, SLC7A4, SLC9A9, SLITRK6, SMAD1, SNED1, SOCS1, SOD3, SOX4, SPRY1, SSBP2, SSC5D, SSPN, ST8SIA1, SULF2, SVEP1, SVIL, TBC1D2B, TGFB3, TGFBR3, TLCD2,
TMEFF2, TMEM119, TMEM130, TMEM178A, TMEM26, TMEM8B, TMT1A, TMTC2, TNFRSF19, TNNT2, TNXB, TP53I11, TP53INP1, TRIM2, TRIM22, TSPAN9, TXLNB, VCAM1, VEGFD, VWA5A, WDR19, YPEL1, YPEL2, ZBED3, ZNF521

Down-regulated or lower (250):
AC004231.7, ADAM19, ANLN, AOX1, APCDD1L, APOBEC3B, ASF1B, ASPM, ATP1B1, ATP1B3, AURKB, AXL, BCAR3, BIRC5, BUB1, BUB1B, CAP1, CCNA2, CCNB1, CCNB2, CCNF, CCT5, CDC20, CDC25A, CDC25C,
CDC45, CDC6, CDCA2, CDCA3, CDCA4, CDCA5, CDCA7, CDCA8, CDK1, CDK2, CDKN2C, CDKN3, CDT1, CENPA, CENPE, CENPF, CENPI, CENPK, CENPM, CENPN, CENPO, CENPU, CENPW, CEP55, CHAF1A,
CHAF1B, CIT, CKAP2L, CKS2, COL17A1, COTL1, CTD-2116N17.1, CTPS1, DCBLD1, DEPDC1, DEPDC1B, DHFR, DKK1, DLGAP5, DNAJC9, DNER, DTL, E2F1, E2F2, E2F7, EBNA1BP2, EME1, ESM1, ESPL1, EXO1,
F3, FANCA, FCRLA, FEN1, FLNB, FOSL1, FOXM1, GALNT6, GGH, GINS1, GINS2, GINS3, GLRX3, GMNN, GTSE1, H2AX, H2AZ1, HAS1, HASPIN, HBEGF, HJURP, HMMR, ID1, ID2, ID3,
ID4, IER3, IL11, INCENP, IQGAP3, ITGA5, ITGA6, JPT2, KIAA1549L, KIF11, KIF14, KIF18B, KIF20A, KIF22, KIF24, KIF2C, KIF4A, KIFC1, KNL1, KNSTRN, KPNA2, KRTAP1-5, KRTAP2-3, LDHA, LMNB1,
LPXN, LRP8, LRRC59, MAD2L1, MARCHF3, MARCHF4, MCAM, MCM10, MCM2, MCM3, MCM4, MCM5, MELK, MFSD2A, MGLL, MLLT11, MMP1, MND1, MT1E, MT2A, MTHFD1, MYBL2, NCAPG, NCAPH, NCEH1,
NDC80, NEFM, NEIL3, NEK2, NOP56P1, NT5E, NUF2, NUSAP1, ODC1, OIP5, ORC1, ORC6, P3H2, PBK, PCLAF, PFKP, PHLDA2, PIMREG, PKMYT1, PLAUR, PLK1, PNP, POC1A, POLA2, POLR1G,
POP1, PPIF, PRC1, PRPS1, PRR11, PSG4, PSG5, PSG6, PSMC3IP, PSMD2, PSRC1, PTTG1, RACGAP1, RAD51, RAD51AP1, RAD54L, RECQL4, RFWD3, RGMB, RP11-424C20.2, RP13-444K19.1, RRM2, SACK1D, SEMA7A, SENP3-EIF4A1,
SERPINA1, SERPINB2, SERPINE1, SGO1, SHCBP1, SKA1, SKA3, SLC16A3, SMAGP, SMS, SPAG5, SPC24, SPC25, SPHK1, SPOCD1, STC1, STEAP1B, SUV39H1, TACC3, TBC1D1, TCF19, TEDC2, TFPI2, TICRR, TIMELESS,
TK1, TNFRSF12A, TOP2A, TPM1, TPX2, TRIM58, TRIP13, TROAP, TTK, TUBA1C, TUBB4B, UBASH3B, UBE2C, UBE2S, UBE2SP2, UBE2T, UHRF1, ULBP2, WDR62, WNT5B, WSB2, WTAPP1, XYLT1, ZNF367, ZWINT
